# Asciminib_NCI-H2122

Organism: Homo sapiens
Source: Harmonizome dataset Tahoe Therapeutics Tahoe 100M Perturbation Atlas
Set type: drug perturbation
Association: gene-drug perturbation associations by differential expression of gene following drug perturbation
Measurement: gene expression by RNA-seq

Asciminib perturbation in NCI-H2122 cell line (Tahoe Therapeutics)

Increased expression (100):
MAP4K4 PELI1 B4GALT5 GRB10 TRIO B2M SAR1A RAB8B PJA2 ACVR1 KMT2C SPAG9 IFIH1 ATP13A3 DICER1 ELL2 NFKBIZ WNK1 SH3KBP1 PLAUR PPP1R15A RORA ADAM9 RTN4 CCNL1
SLC2A13 P4HA1 WDFY2 TENT5A PLS3 FNDC3B OXR1 LRBA SDC4 FRMD6 AFAP1 USP3 H3-3B IFRD1 PMAIP1 LYN AFF1 RAPGEF2 PTGES2 BCL6 GPC6 IRS2 HSP90AA1 ARHGAP26 MYH9
MLLT3 RBFOX2 MEF2A MDM2 DDX17 FYN MYO10 ARHGAP32 ENTPD7 EML4 ZC3HAV1 NBAS PTK2 CDC14A MAN2A1 EIF3E SLC38A2 ANXA1 FMNL2 ARHGAP12 EFNA5 ABCA1 ERC1 SOD2 DLG1
HM13 PPP1R12A PHACTR4 USP12 KDM2A HNRNPC PLOD2 NALF1 AP1G1 CARD16 LSAMP VAPA NBEA RNF24 HELZ VIM AKAP12 SSH2 SUCO FNDC3A ZNFX1 KDM3A REV3L PTPN14 NEK7

Decreased expression (100):
- SEMA3C (semaphorin 3C)
- LMO7 (LIM domain 7)
- FN1 (fibronectin 1)
- BACE2 (beta-secretase 2)
- ITGA2 (integrin subunit alpha 2)
- KRT17 (keratin 17)
- SAMD4A (sterile alpha motif domain containing 4A)
- PITPNC1 (phosphatidylinositol transfer protein cytoplasmic 1)
- IGF2 (insulin like growth factor 2)
- ERO1A (endoplasmic reticulum oxidoreductase 1 alpha)
- PDE4D (phosphodiesterase 4D)
- PABPC1 (poly(A) binding protein cytoplasmic 1)
- SMURF1 (SMAD specific E3 ubiquitin protein ligase 1)
- SVIL (supervillin)
- ATP2C2 (ATPase secretory pathway Ca2+ transporting 2)
- HSP90B1 (heat shock protein 90 beta family member 1)
- IGFBP3 (insulin like growth factor binding protein 3)
- PDLIM5 (PDZ and LIM domain 5)
- EZR (ezrin)
- BZW1 (basic leucine zipper and W2 domains 1)
- ATOSA (atos homolog A)
- FTH1 (ferritin heavy chain 1)
- GBE1 (1,4-alpha-glucan branching enzyme 1)
- ACTG1 (actin gamma 1)
- LAMB3 (laminin subunit beta 3)
- HERC4 (HECT and RLD domain containing E3 ubiquitin protein ligase 4)
- CMIP (c-Maf inducing protein)
- TJP1 (tight junction protein 1)
- ASH1L (ASH1 like histone lysine methyltransferase)
- F3 (coagulation factor III, tissue factor)
- ANXA2 (annexin A2)
- MUC16 (mucin 16, cell surface associated)
- TM4SF1 (transmembrane 4 L six family member 1)
- TBC1D8 (TBC1 domain family member 8)
- KLF5 (KLF transcription factor 5)
- NR3C1 (nuclear receptor subfamily 3 group C member 1)
- GPRC5A (G protein-coupled receptor class C group 5 member A)
- LOC112694756 (uncharaterized LOC112694756)
- CDH13 (cadherin 13)
- FNIP1 (folliculin interacting protein 1)
- ZSWIM6 (zinc finger SWIM-type containing 6)
- AKAP13 (A-kinase anchoring protein 13)
- ERRFI1 (ERBB receptor feedback inhibitor 1)
- NDRG1 (N-myc downstream regulated 1)
- S100A9 (S100 calcium binding protein A9)
- PPP3CA (protein phosphatase 3 catalytic subunit alpha)
- MACF1 (microtubule actin crosslinking factor 1)
- PKM (pyruvate kinase M1/2)
- KYNU (kynureninase)
- SLC25A37 (solute carrier family 25 member 37)
- RUNX1 (RUNX family transcription factor 1)
- CPEB4 (cytoplasmic polyadenylation element binding protein 4)
- ARHGEF4 (Rho guanine nucleotide exchange factor 4)
- MYO1E (myosin IE)
- RPS6 (ribosomal protein S6)
- CDK13 (cyclin dependent kinase 13)
- MGAT5 (alpha-1,6-mannosylglycoprotein 6-beta-N-acetylglucosaminyltransferase)
- SLC7A2 (solute carrier family 7 member 2)
- CEACAM5 (CEA cell adhesion molecule 5)
- PTPRM (protein tyrosine phosphatase receptor type M)
- ANKRD17 (ankyrin repeat domain 17)
- POTEF (POTE ankyrin domain family member F)
- DSG2 (desmoglein 2)
- PMEPA1 (prostate transmembrane protein, androgen induced 1)
- CD55 (CD55 molecule (Cromer blood group))
- CUX1 (cut like homeobox 1)
- HSPA5 (heat shock protein family A (Hsp70) member 5)
- BRWD1 (bromodomain and WD repeat domain containing 1)
- RPL37 (ribosomal protein L37)
- RAB10 (RAB10, member RAS oncogene family)
- GAPDH (glyceraldehyde-3-phosphate dehydrogenase)
- TBC1D5 (TBC1 domain family member 5)
- ROBO2 (roundabout guidance receptor 2)
- EIF1 (eukaryotic translation initiation factor 1)
- MXD1 (MAX dimerization protein 1)
- CEACAM6 (CEA cell adhesion molecule 6)
- BTG1 (BTG anti-proliferation factor 1)
- S100A11 (S100 calcium binding protein A11)
- RPLP0 (ribosomal protein lateral stalk subunit P0)
- WDFY3 (WD repeat and FYVE domain containing 3)
- UBC (ubiquitin C)
- ARIH1 (ariadne RBR E3 ubiquitin protein ligase 1)
- IMMP2L (inner mitochondrial membrane peptidase subunit 2)
- LIMCH1 (LIM and calponin homology domains 1)
- NKD1 (NKD inhibitor of Wnt signaling pathway 1)
- AFDN (afadin, adherens junction formation factor)
- QKI (QKI, KH domain containing RNA binding)
- BNIP3L (BCL2 interacting protein 3 like)
- ESYT2 (extended synaptotagmin 2)
- TCF7L2 (transcription factor 7 like 2)
- SLMAP (sarcolemma associated protein)
- ZMYND8 (zinc finger MYND-type containing 8)
- ABHD17C (abhydrolase domain containing 17C, depalmitoylase)
- RPL11 (ribosomal protein L11)
- TAOK1 (TAO kinase 1)
- HECTD4 (HECT domain E3 ubiquitin protein ligase 4)
- LGALS3 (galectin 3)
- LPP (LIM domain containing preferred translocation partner in lipoma)
- RALA (RAS like proto-oncogene A)
- PRKCSH (PRKCSH beta subunit of glucosidase II)
